Gene list: CPC006 NCIH2073 6H-BRD-K54256913-10.0
Species: Homo sapiens
Database: Enrichr library LINCS L1000 Chem Pert
Set type: genes differentially expressed after treatment with a drug or compound
Resource: https://clue.io/

Up-regulated or higher (88):
CNOT4, DNTTIP2, EDRF1, PWP1, NHLRC2, APOE, PSMB10, AP1M2, HRC, ANO1, CDC42, FTSJ1, PTPRA, CDC14B, CCHCR1, FPGS, PGRMC1, IFNGR1, P2RY2, GRK3, CD68, NBR1, HROB, PTPRCAP, MAP2K2,
CTTN, GMFB, ESR1, LAMB4, GRK6, SNAP25, MTERF3, NRG1, NPM1, ZXDC, ATP6V0E1, ACSF2, MTMR7, ACLY, STX1A, HTR3A, SEC61A2, SNTB2, OLFML1, NFKBIB, SLC26A1, PIK3R3, ATP2A3, HTR2C, LAX1,
P2RY14, RREB1, C6orf62, ELK1, MEIS3P1, CCDC30, CDK16, RPN1, ARHGDIA, CTNNA1, TSR3, OPRM1, AAK1, ZNF821, HGF, ADD3, ACSL5, LDLR, HSPA13, OGFOD2, L1CAM, NCR3, HNRNPUL2, OAS1, NOTCH1,
OR7C1, CFAP68, RBCK1, XPO7, ATP2B1, NR1H2, CD207, ADK, KLF3-AS1, LHX1, TMT1A, C3orf18, CEP57

Down-regulated or lower (63):
ADCK2 ADM AGL AKTIP APBB2 AQP1 ARHGAP19 ASIC2 ASPH ASPN ATP2B3 ATP2C1 AURKA BSPRY C14orf93 CAMK2B CAPN10 CCL18 CCL5 CD80 CD8B CEND1 CLDN7 COCH DICER1
EGOT EHMT1 EID1 EPHA3 EVI5 FHL1 GABRR2 HAX1 HOMER2 HUS1 KAZN KCNAB1 LOC400084 MFNG NPEPL1 NPHP1 NPHP4 NQO2 NR0B1 NR0B2 PKLR PLXNA1 PPID PPP1R14B PPP2R5D
REEP4 RPA1 RPL18 RREB1 SH3BP5 SIKE1 SLC25A16 SOX11 SPINK2 SSTR3 TLE6 XBP1 ZNF132
